LINC00963-ASO_G0204054_06-DEGs
Homo sapiens, Enrichr library FANTOM6 lncRNA KD DEGs

Set type: genes differentially expressed after knockdown, knockout, mutation or overexpression of the named gene
Resource: https://fantom.gsc.riken.jp/6/

Up-regulated or higher (231):
TRIM7-AS2, POMT2, TXLNB, ACACB, RFX3, GFAP, TMEM231, CCDC180, MICB, XRCC2, ZNF836, JMJD1C-AS1, ZNF483, LOC105373383, FOXL2NB, MSMO1, BNC2-AS1, NDRG4, C1QTNF2, KCNQ3, MTHFSD, FCMR, DNAJC6, B4GALNT1, HIF3A,
LINC00243, SNORD60, LYPD1, TREX1, LASTR, SNHG19, ITGA7, EIF3J-DT, ODAD3, DHRS1, RNU1-27P, DUBR, LOC100130370, SNORD104, SUGT1P3, PRR5L, LINC02432, ATP6V0E2, TRIM45, HSD17B7, MUC12-AS1, LOC101930071, SLC7A7, IDI1, CD38,
PIERCE2, RNU4-1, LOC124904154, FCHO1, TRPC3, RDH5, KRT34, GCK, MUC12, ARL6, ZNF738, CSTF3, RAD51-AS1, KIF9, LPXN, CD163L1, TDRKH, ZNF730, ZNF519, GSTO2, CADM1, TRIM36, RSPH9, MORN4, RNF112,
ZNF365, LINC02561, TUBB1, MAP6, CRIP2, ZNF726, SUGT1P4-STRA6LP, SYT1, PRKCZ, CCDC171, LRRC56, LIPG, LRRC74BNL, ROM1, JAKMIP3, COLEC10, NLRP1, ACSS2, DNAAF19, FSD1, ECEL1P2, SOX13, SUGT1P4-STRA6LP-CCDC180, LINC02535, PRRT3,
MNMIP1, PLSCR4, CA5B, MOCS2-DT, ZFPM2, RHEBL1, ZNF345, ROBO4, LOC101927476, ATP6V1G2-DDX39B, RNU4ATAC, TRIM52, CFAP119, PDZK1, GCAWKR, CAMK1G, PRELP, EFCAB5, ATP6V1G2, TIMP4, MYOSLID, GATD1, LASP1NB, FAM131A, NUDT11,
TTC21A, FAIM2, ZNF22-AS1, SHC4, DGKG, WDR5B-DT, ZNF804A, KCNAB2, CFAP251, CEND1, CFAP54, GLYATL2, MCAM, FAM167B, FAM107A, ZSCAN9, VAT1L, SLC25A45, EMC1-AS1, FDFT1, SH3TC2, RNVU1-6, RASGRF1, GIPR, SNCG,
ZNF493, ZNF443, RANBP3-DT, SNHG10, TRPC1, DNAJC9-AS1, SYT11, ACYP1, SNHG25, LNC-LBCS, DZANK1, FAM187A, PALM3, TCEAL7, PLA2G3, DGKI, SH3TC2-DT, NLRP10, PIK3CD-AS2, HMGCS1, LINC02482, LINC01265, BOLA3-DT, ZDHHC12-DT, ZNF506,
GNAZ, ZNF790-AS1, SYNGR3, DENND6B, RAB33A, PRRT2, GNG8, ARMCX2, HOTAIRM1, ASRGL1, MIR193BHG, LIPE, GNAS-AS1, LRRC49, HCP5, RPL17-C18orf32, NEURL1B, RNFT2, IL21R, KRT8P12, PNPLA3, PLAAT3, CORO1A, PTGR2, NRXN2,
HSD11B1L, FBXO16, FABP4, TMEM97, SV2A, KRT80, DEPDC4, PIANP, CHRNA5, LOC105375519, ZNF337-AS1, LINC03040, PRRT1, ZNF530, UCP2, SMAD7, QPRT, TRIM46, DERL3, FRZB, SH3TC1, THAP10, HMGCR, CCDC191, JAKMIP2,
SLFN12, ACAT2, DGKB, RNVU1-15, HSD17B7P2, RBM47

Down-regulated or lower (315):
AAGAB, ABCA1, ABCA3, ABCA6, ABCA9, ABHD15, ABHD17C, ACE, ACOX2, ADAM10, ADH5, AGL, AIFM1, ALDH4A1, ALG6, AMMECR1, AMOT, ANKH, ANKMY2, AP2A2, ARHGAP24, ARHGEF10, ARHGEF3, ARRDC1, ASH2L,
ATAD3A, ATF6, ATP11A, ATP11B, ATP2A2, ATP2B1, ATP9A, ATXN10, ATXN7L1, BCLAF3, BHLHE41, BNC2, BPNT1, CAP2, CBLB, CCDC91, CD302, CD59, CDC42BPB, CDCP1, CDH4, CDYL2, CHST3, CHSY3, CIP2A,
CLDN11, CLSTN1, CMAHP, COG5, COL14A1, COL3A1, COL6A2, COP1, CPXM2, CTBP2, CTIF, CTPS2, CXXC1, CYREN, DHDDS, DIAPH2, DMAP1, DNAJC1, DOCK2, DYNC1H1, EGR1, EHBP1, EIPR1, EML1, ENOPH1,
ENTPD4, EPN1, EPN2, ERCC6L2, ERO1A, ERRFI1, ETFA, ETV5, EVC, EXOC4, EXOC6B, FBN1, FBXL7, FGFRL1, FOXN3, FUT8, FZD6, GALNT10, GALNT14, GATAD2A, GNA12, GPC6, GPHN, GSR, GYG1,
HAGHL, HCFC1R1, HECTD1, HERC4, HIBADH, HMGA2, HSD3B7, IFT74, IGF2BP3, IL27RA, IQCE, IRAG1, ITGA1, ITSN1, KDM2B, KIDINS220, KIF13B, KIFC3, KLF4, KLHL2, KLHL42, LARGE1, LDLR, LGR4, LIMD2,
LITAF, LOC105372522, LOC124904942, LPCAT3, LRIG3, LRRC8D, LRRFIP1, LSAMP, MACROH2A2, MAMDC2, MARK3, MBNL2, MBOAT1, MCM5, MFSD8, MICAL2, MICAL3, MINK1, MIR31HG, MLXIP, MND1, MPLKIP, MPP1, MRPL50, MRPS14,
MRTFB, MSX2, MYO10, NALF1, NBDY, NBPF3, NCKAP5L, NCOA2, NCOR1, NETO2, NFIB, NHEJ1, NIBAN1, NIBAN2, NIFK, NKTR, NSUN3, NTPCR, NUDT19, OXA1L, P3H2, PABPN1, PALM2AKAP2, PCBD2, PDCD10,
PDE3B, PDSS2, PDXK, PHKA2, PHPT1, PIP5K1A, PLD2, PLEKHG1, PLPP3, PMS2P3, PPFIBP1, PPP1R13B, PPP2R5A, PPP6R3, PRKCE, PRPF18, PSMD1, PTPMT1, PTPRG, R3HDM1, RAB22A, RAD51AP1, RALGPS2, RANBP3, RASA2,
RASSF2, RBM19, RBPJ, RCAN1, RFC3, RGCC, RGN, RGS12, RGS4, RHOBTB1, RIN3, RNF146, RNGTT, ROBO1, RPAP3, RPS6KA2, RRAGD, RREB1, RSRC1, SASS6, SBF2-AS1, SCAMP1, SCCPDH, SCML2, SCN1B,
SDCCAG8, SEC23B, SENP2, SENP6, SERGEF, SERINC5, SH3PXD2B, SIN3B, SIPA1L1, SKA1, SLC12A2-DT, SLC16A14, SLC25A4, SLC2A10, SLC35D2, SLC7A14, SLC9B1, SLC9D1, SMAD4, SMAP1, SNX18, SOCS1, SOCS2, SPIDR, SPMIP4,
SSX2IP, STAG1, STIMATE, STIMATE-MUSTN1, STK35, STMN3, STRADA, STRADB, STRN, SULF2, SUPT3H, TANGO2, TBC1D4, TBCA, TBL1X, TBX2, TES, TEX29, TGFB3, THBD, TLK1, TMCC2, TMEM120B, TMEM127, TMEM158,
TMEM18, TMEM260, TNFRSF6B, TPD52, TRAPPC6A, TRMT11, TRPM7, TRRAP, TTC3, TTLL12, TXNRD3, UBE2B, UBR3, UPRT, UQCR11, USP10, USP36, UTRN, VCF2, VKORC1L1, VPS41, VPS54, VTI1A, WASHC2A, WASHC2C,
WASHC5, WDR27, WTAPP1, XPR1, ZBTB37, ZCCHC7, ZFP91, ZFYVE21, ZHX1, ZHX1-C8orf76, ZNF462, ZNF469, ZNF618, ZNF623, ZNF644
